CPC005 PC3 6H-gsk-3 inhibitor ii-10.0
Homo sapiens, Enrichr library LINCS L1000 Chem Pert

Set type: genes differentially expressed after treatment with a drug or compound
Resource: https://clue.io/

Up-regulated or higher (16):
- ACAA2 (acetyl-CoA acyltransferase 2)
- ARHGEF18 (Rho/Rac guanine nucleotide exchange factor 18)
- ASRGL1 (asparaginase and isoaspartyl peptidase 1)
- ASS1 (argininosuccinate synthase 1)
- BCAT2 (branched chain amino acid transaminase 2)
- COPS7B (COP9 signalosome subunit 7B)
- COPS8 (COP9 signalosome subunit 8)
- COPZ1 (coat protein complex I subunit zeta 1)
- DDR1 (discoidin domain receptor tyrosine kinase 1)
- DTX2 (deltex E3 ubiquitin ligase 2)
- E2F5 (E2F transcription factor 5)
- GCG (glucagon)
- HOMER2 (homer scaffold protein 2)
- NOTCH1 (notch receptor 1)
- NRG1 (neuregulin 1)
- OGT (O-linked N-acetylglucosamine (GlcNAc) transferase)

Down-regulated or lower (9):
ACTG1, ADSL, AMDHD2, APEH, APOF, ARHGAP26, CALCRL, SDHB, WASHC3
